Gene set: Letrozole GSE33366 mcf7:307
Species: Homo sapiens
Database: Enrichr library MCF7 Perturbations from GEO
Study: GSE33366
Set type: genes differentially expressed in MCF7 cells after a perturbation
Resource: http://www.ncbi.nlm.nih.gov/geo/

Up-regulated or higher (354):
WWC3 OAS2 AZGP1 KAT2B UGT2B17 H2BC21 HMOX1 LITAF MAGED2 FBP1 ANG CLN3 RIGI PTPN13 USP18 ARFRP1 RPRM ATP6V0A4 OAS1 NAMPT KLK11 OAS3 APOL6 CALML5 CCNP
LY6G5C PSCA ALDH4A1 DNASE1 SCAMP4 SLC12A2 TSPAN1 ACP2 ATP2A3 SHFL KMO RAB27B STAT1 DUSP1 BMAL1 RFTN1 HLA-A DNAJC12 MPHOSPH6 REPS2 MUC1 CLMN IFIT1 ITGAV ADIRF
DDX60 SNAP23 TRIM6-TRIM34 GRB7 BCL6 GPR137B P2RY6 HERC6 RSAD2 CEACAM5 ARNT2 NCOA1 C3orf52 ULBP2 CLGN SOCS2 CORO1B IFIT2 DESI1 KIAA0319L BST2 SH3YL1 H2AC6 CXCR4 HILPDA
GDAP2 PIP EPB41L5 MIPEP CAMK2N1 CAST ORAI3 KRT15 CRELD1 SLC26A2 SAT1 REEP1 HEY1 PPP1R3C YIPF3 RRAGD KIAA0513 IFITM2 SERPINB6 TMPRSS2 GP2 UBE2L6 MSMB IFT20 CDC50A
IFIT3 MYO1B XAF1 MANBA MX2 SMYD3 SLC2A10 PXMP4 IFITM1 SLC35C1 SOX2 TMEM135 CIRSR IL1R1 SULT2B1 LIN7A IRF7 GAREM1 GSTM4 IER3 CEACAM7 BCL3 PLA2G4C PARP12 BAMBI
DCAF10 IFI44L SYBU BIK TNFSF10 UGT2B28 STX12 HMGCS2 SELENBP1 ARRB1 MB TESMIN MTARC2 FAM114A1 MAOA MVP CKMT1A S100P PCOTH SH3BP4 CERK PSMB9 GOLGB1 STEAP1 DHRS3
WIPI1 IFI44 NDRG1 TM4SF1 DRAM1 TARP OASL RAB26 INHBB SLC24A3 VTCN1 CSTA NFKBIA EPAS1 IGSF3 FFAR2 PPP3CA SYCP2 RIN2 TMEM140 ECH1 NMI MGC2889 PRSS8 ATP1B1
ZBTB10 PLK2 ELF3 ERBB2 MYO18A PGM3 ZNF750 TMEM41B SMCO4 CACFD1 ADM BMP4 IFIH1 ERBB4 SELENOP SLC17A5 PARM1 LMO3 AUH NEDD4L UGDH SORD CRAT NUDT4 NEBL
EDN1 POLD4 CCL5 MBOAT2 TBC1D9 GOLM1 SASH1 CREB3L1 SERHL2 METRN FAM174B DUSP4 PLAAT4 ABCC4 HLA-B CROT C1orf115 PLCB4 C4A ACOX3 CLSTN1 CRYL1 ACP6 CANT1 GPATCH2
FRAT1 HSD17B11 PLEKHB1 CHPF GHR GATA6 GABARAPL3 TBC1D1 SLC67A1-AS SREBF1 RNASE4 SEZ6L2 TMEM132A SLC12A7 ELAPOR1 RPL31P18 BCL2L1 RABAC1 ERO1B NUDT9 MCCC2 CYB5R1 PBX1 CEACAM6 ALCAM
TCTA PPFIBP2 PLAAT3 PARD3 TP53TG1 EAF2 ABCG1 CERS4 IRF9 TPD52 GPRC5A VAV3 PMP22 BCAS1 ZFP36L2 ACKR3 MXD4 KIF13B IFI35 IL13RA1 EMP1 TESK1 NUP42 CXADR DUSP10
FXYD3 YIPF1 TSPAN3 GALNT14 SPAG4 SPRY1 BCAM TNS3 LIMA1 SPAG1 CPB1 SPATA7 TAP1 KCNE4 LGALS8 TMEM62 PLEKHF2 LRP10 BDKRB2 SERPINB1 SCD ITGB2 B3GALT4 TRAK1 TPK1
PRR5-ARHGAP8 PHKA1 RRAS SEL1L GALNT7 FMO5 MIA3 HLA-C HIPK2 UBXN2B DDR1 RHOBTB2 SDC1 TIMP3 AQP3 CD55 ZMAT4 CREB3L2 SERHL LXN PLPP2 ATP8A1 CLU GNMT EPHX2
ZNF552 ARID5B DDIT4 CD302 GSAP CYFIP2 NEU1 CADPS2 NBEA LIMCH1 CRYBG1 HSPA1A HERPUD1 SH3BGRL PARD6A FGF13 ELF5 MED23 DHCR24 LINC00963 ATP6V0E2 MAFF H2AC19 TTC12 GAMT
ACSF2 MYLK ABCA8 RAPGEF6

Down-regulated or lower (246):
EMP3, FCMR, ORC1, ADGRA3, XRCC2, DNMT3B, ORC6, DYRK4, LOC728965, TFF2, MCM10, PPP1R10, SMAGP, ARMCX6, TSEN2, GGH, TPD52L1, PGR, CA14, NUP107, RAD54B, PGCKA1, LOC728210, PIMREG, DARS2,
JAM2, MCM6, NRIP1, PUS1, TMPRSS3, ARL4A, MGP, PRSS23, AMIGO2, BLMH, POP1, IGF1R, NAA15, DONSON, ULK1, MKI67, TENT5A, KIF2C, PFAS, SPC25, HSPB8, PBK, TFRC, VCPKMT, GFRA1,
PRIM1, OIP5, COL21A1, SOX3, MOCS2, MYBBP1A, CDKN3, PDSS1, NMRK1, PRR11, NRCAM, AREG, WDR12, ZBTB24, E2F8, PSRC1, NPY1R, NEMP1, POLE, RLN2, KNTC1, AUNIP, ANXA9, DLC1, SGK3,
PFKM, NDC80, FLNB, NR5A2, TENT4A, KIF20B, PDZK1, UNG, NMU, COL4A5, FHL1, LOC728844, SLC7A5, CA12, CORO1C, DHX35, BRCA2, IQCC, S100A7, BRIP1, BLM, NAV2, BUB1B, MCM2, SLC1A1,
STK26, POLE2, EGR3, YBX2, MCM7, EZH2, NOP56, SEMA3B, LOC732360, DCAF16, ELOVL2, AURKB, H2AJ, ACTR5, FPGS, CENPS, EXOSC8, ABHD2, AP1AR, CDC20, CUTC, ZWILCH, FABP5P2, DBF4, RSRC1,
NAB2, HMBS, FN1, MYBL2, TIAM1, GREB1, MCM3AP-AS1, ANP32E, CDV3, CRABP1, PNMA1, SPINK4, TROAP, PDLIM3, LOC81691, CTPS1, UTP20, PTGES, IGFBP4, GINS4, LRFN4, GUSBP1, HELLS, ASS1, DYNLT3,
ZFTA, PLCG2, SLC25A15, MEGF9, FKBP4, CIT, PSMG1, TUBA3C, CDC45, ETNK2, FANCI, NXPH3, RPUSD2, MYBL1, CDCA4, CITED1, POLA2, JAK1, CHEK2, LOXL1, CALB2, RAD51AP1, CXCL12, MAD2L1, EXO1,
TTK, PRKAB2, TGIF2, KIF15, IGSF1, BIRC5, EPS15L1, RPS6KA3, CHEK1, CCNA2, PMAIP1, FANCG, CCNB2, CDCA8, NPY5R, DNMBP, TIPIN, CHN1, FHL2, DKK1, CELSR2, GNAZ, NPM3, NKRF, TPBG,
CAV1, EPHA4, PCP4, TUBA3D, TMPO, COA7, PTTG1, SOX9, DUT, HJURP, SNX24, OLFM1, TUBB6, CADM1, ANKRD11, SYNE2, PNN, PUS7, MELK, CENPU, CTSD, KIF14, PPM1E, LMNB1, MATN2,
CRLF3, SERPINA3, TDG, CAP2, TST, TCERG1, PLAC1, RPP25, ESPL1, SERPINA5, RAB31, PADI3, FAM3C, FOXC1, GLA, ABLIM1, GINS1, KIF11, DTL, JAK2, TRIP13
